Gene set: CPC014 VCAP 24H-BRD-U04166717-10.0
Species: Homo sapiens
Database: Enrichr library LINCS L1000 Chem Pert
Set type: genes differentially expressed after treatment with a drug or compound
Resource: https://clue.io/

Up-regulated or higher (5):
ANK1 BCLAF1 FGA GRM4 MAP2K2

Down-regulated or lower (84):
ABHD2 ACOT13 ACTB ACTR5 ADAM5 ADGRE3 AMD1 AMH ANKRD27 ANKRD36BP2 APAF1 APPBP2 ARHGDIB ARHGEF40 ARL1 ARMC8 ASB1 ATP5MJ ATP6AP2 ATP8B4 BAD BCL6 BTN3A1 CALR CCDC40
CCKBR CCND2 CD47 CD84 CD86 CDC16 CDKL5 CENPA CES3 CHIC2 CIAO3 CLTCL1 CNOT4 CRYBB1 DAXX DBN1 DCAKD DEGS1 DOK4 DUSP3 EED EGFR ELMO1 ESRRA FAM50A
FERMT2 FGF18 FOLH1 FRAT1 FRAT2 FTSJ1 FUBP1 GABRG2 GFI1B GK GPATCH3 GRK3 GUCA2B H2AC4 H2AC8 H2BC5 IL1B KIFBP LAGE3 LSR LYRM1 MYL9 ODR4 OXCT1 P4HA2
PPP1R13B PSME2 PTPN21 SACK1E STAT5B TGFBR2 TIMM17B ZC2HC1C ZNF862
